BRD-K07303502_Arachidonyl trifluoro-methyl ketone_HEC108_6.0_h_80.0_um
Homo sapiens, Harmonizome dataset LINCS L1000 CMAP Signatures of Differentially Expressed Genes for Small Molecules

Set type: small molecule perturbation
Association: gene-small molecule associations by differential expression of gene following small molecule perturbation
Measurement: gene expression by L1000 assay

Increased expression (53):
1060P11.3, AKAP12, ANXA3, ARHGEF2, ATF3, ATP6V1D, CDKN1C, CEBPZ, CHMP1B, CLGN, CPD, DDIT3, DDX3Y, DNAJB1, EIF2S2, EIF5A, ELOVL2, EPAS1, GALNT12, GCLM, GNAI1, GPX3, H2AC6, H2BC5, HMOX1,
HSPA6, HSPA8, HSPH1, IFRD1, IGF2BP3, LAMP1, MLF1, MSMO1, NIBAN1, NQO1, OAT, ODC1, PLOD2, PTP4A1, RBM47, RPL37A, RPS11, SLC1A4, SNHG32, SPATS2L, STC2, STXBP1, TIPARP, TM4SF1, TNPO1,
TUBB2B, TXNRD1, XBP1

Decreased expression (27):
SELENBP1, CXCR4, XIST, S100A8, COL10A1, VCAN, SULF1, NCAPD2, THY1, UGT2B17, ARHGDIB, CLEC5A, THBS1, HOXA10, MRPS2, CA2, ALOX5, SUSD4, SPRY1, PRSS21, CD14, TKTL1, SERPINA1, SCGB2A2, COL4A5,
VAMP1, PAEP
